Gene list: Discovering Cytokine Eqtl Trial GSE116006 1
Species: Homo sapiens
Database: Enrichr library RNAseq Automatic GEO Signatures Human
Study: GSE116006
Set type: genes differentially expressed between conditions of a GEO RNA-seq study

Up-regulated or higher (250):
ABAT, ABHD2, ABHD4, AC021106.1, ACTN1, ADAM19, ADGRE2, ADGRE3, AGO4, ANPEP, APMAP, AQP9, ARAP3, AREL1, ARHGAP24, ARHGAP25, ARHGAP26, ARID1A, ARNT, ASAP1, ATP7B, B4GALT1, BAZ2A, BCL2L11, BOD1L1,
BRPF3, BTNL8, C1RL, C5AR1, C5AR2, C6orf89, CALCOCO1, CAMK2G, CANT1, CASC3, CASP9, CASS4, CBL, CHRM4, CHST11, CLASP1, CLIP1, CPQ, CR1, CREBBP, CXCL16, CXCR1, CXCR2, CYP4F3, DENND5A,
DGAT2, DHTKD1, DHX8, DOCK5, DOCK8, DPEP2, DYSF, E2F3, EEPD1, ELMO1, EP300, EPB41, EPHB4, EPS15L1, ERGIC1, EXTL3, F5, FAM120B, FAM169BP, FAM53C, FOSL2, FOXO3, FPR2, FRY, GAB2,
GLUL, GLYR1, GNL3L, GOLGA2, GRB2, H3-3B, H3P6, HAL, HCLS1, HEY1, HNRNPH2, HNRNPK, IDS, IFITM2, IGF2R, IK, IL16, IL6R, IP6K1, IQGAP1, IQSEC1, IST1, JARID2, KANSL1, KAT6A,
KCTD2, KDM3B, KDM4A, KDM5B, KHNYN, KIF13A, KMT2D, LAMP2, LRRC4, LYN, MAML1, MAML3, MANSC1, MAP4K4, MAPK1, MARF1, MBP, MED13L, MEF2D, MEFV, MGAM, MME, MSN, MTMR3, NAMPT,
NBR1, NCOA1, NCOA6, NDE1, NDEL1, NEDD9, NIBAN1, NLRP12, NPL, NSD1, NUAK2, NUMB, NUP153, NUP50, NUP98, OAZ2, ODCP, OSBPL11, OSBPL2, OSER1, PACSIN2, PBX2, PCNX1, PELO, PHF12,
PHF2, PIK3CG, PLCG2, PLXNC1, PPP4R1, PREX1, PTPRJ, PXN, RAB36, RAMACL, RAPGEF2, RCOR1, RIPOR2, RP11-12A20.7, RPL23AP66, RTF1, RTN3, RUNDC1, RYBP, SAP130, SDCBP, SEC14L1, SEMA4A, SERINC3, SERPINA1,
SIK3, SIRPA, SLC12A6, SLC15A4, SLC25A44, SLC2A3P2, SLC44A2, SLCO4C1, SMURF1, SORL1, SOS2, SPAG9, SPEN, SRPK2, SRPRA, SSH1, SSH2, STARD5, STAT3, STAT5B, STAT6, STAU1, STIM1, SULT1B1, SUSD6,
SVIL, TADA2B, TAOK3, TBC1D14, TBL1X, TCF20, TECPR2, TFIP11, THOC5, THRAP3, TIMP2, TIRAP, TLE3, TLK2, TMBIM6, TMCC3, TMEM127, TMPPE, TMX4, TNFRSF10C, TNFSF14, TOX4, TSHZ3, TUBGCP3, TXNRD1,
UBE2H, UBN1, UBR2, UIMC1, UPF2, USP32, VDR, VNN2, VPS39, VPS8, WDFY3, WDTC1, WIPF1, WNK1, WWP2, XPC, XPO6, ZDHHC18, ZFP36L1, ZFYVE1, ZNF217, ZNF592, ZNF746, ZRANB1, ZZEF1

Down-regulated or lower (250):
IFTAP, TGM1, SNRPA1, CALHM6, C1QBP, SMAD9, TARBP2, MPLKIP, MACROH2A2, CACYBP, NUDT15, NAA20, PDCD5, TMEM138, CTSV, SELENOH, PCED1A, NDUFAF7, POLR2H, APIP, CRYGS, HAUS1, TUBD1, RSL1D1, PTRHD1,
VMA21, FLG2, NR2C1, PTGES3, POP5, PPIL1, LIPT1, RHEBL1, PAIP1, MRPL13, TM2D2, NDUFA6, IDO2, SKIC8, CLDN7, CEBPG, HPF1, LUC7L, NIT2, BCS1L, CRLS1, GLRX2, FBXO25, TRPV1, RP4-740C4.5,
NDUFB5, MRPL52, SLC66A3, NUP43, SLC25A33, GRSF1, MRPL57, GNG8, METTL5, SAYSD1, ZNHIT3, YAE1, EIF3M, PLA2G4B, MRS2, CLNS1A, COA6, TAF9, GLRX3, PLEKHA8P1, KAT2A, KCTD6, TRIAP1, CCNB1IP1, ZSWIM7,
MOCS2, GATC, NUDCD1, MRPL11, COMMD3, FSD2, BZW2, RPP40, SMIM19, GEMIN2, DRAM2, COMMD10, TMEM126A, MTERF3, XTBD1, GLO1, NCBP2, RPL41P2, SLIRP, IAH1, C15orf61, PDCD2, TNFRSF25, ASPDH, DUT,
HDHD3, PRXL2C, MRPS5, NUDCD2, CMC2, SMIM20, SMIM30, BOD1, SMYD2, ATAT1, TIMM9, MRPL35, PIGH, NTAQ1, RWDD1, RGS1, UTP18, COMMD7, METTL17, TSPAN31, MRPS7, RP11-51O6.1, HEATR3, PSMG3, MMACHC,
TM7SF3, UQCC2, RPS3AP6, ZNF706, EIF2A, LSM5, MCRIP2, NDUFB2, MAK16, IFT27, ZNF511, CERKL, TAF11, SMIM10L1, PNO1, MRPS30, DUSP28, FDX1, RBM34, TIMMDC1, PSMA1, ZNF195, RMND1, TIMM17A, GTF3A,
HIKESHI, ACAT2, RNF8, TPRKB, BORA, NSMCE4A, THUMPD2, BCCIP, POLR3F, MRPS35, IER3IP1, ORMDL1, RPS7P1, NFU1, RPL32P29, CMC4, MRPL15, ENTPD6, COA4, OLA1, RPF1, NDUFAB1, RDH14, RPS3AP26, NUP35,
CHD1L, GNPAT, PPA1, SPIN2B, PUS3, IDH3A, ZNF32, DTWD1, L3HYPDH, SFXN4, BATF3, TMEM218, SERPINF1, MRPL34, FASTKD1, HMGN3, C18ORF21, GON7, ENTR1, NAT9, FKBP3, ADO, ZNF277, AK6, ADM5,
SETD4, MRPL32, CDK5RAP1, AIMP1, RRP7BP, PPIL3, METTL23, CCT2, MRPL3, GLMN, STAG3L4, ZUP1, RCC1, LIN7B, MCUB, ZNF57, NUP42, MRPS22, PPA2, MRPS28, RNASEH2B, ABCB7, MDP1, TIMCC, POLE4,
RPL9P29, ILKAP, DNAJC2, MRPL48, BNIP1, NIFK, TMEM230, THOC1, RPP30, TPMT, TMEM256, TRMU, TMEM18, MAIP1, CTC-451P13.1, TP53RK, RP11-89K11.1, DUSP12, OXSM, ZPR1, GGCT, MRPS25, PTPMT1, MRPL46, CHCHD4
